CPC005 A549 6H-bntx maleate-10.0
Homo sapiens, Enrichr library LINCS L1000 Chem Pert

Set type: genes differentially expressed after treatment with a drug or compound
Resource: https://clue.io/

Up-regulated or higher (74):
- OGFOD1 (2-oxoglutarate and iron dependent oxygenase domain containing 1)
- TRAP1 (TNF receptor associated protein 1)
- CAP2 (cyclase associated actin cytoskeleton regulatory protein 2)
- RAD50 (RAD50 double strand break repair protein)
- NRP2 (neuropilin 2)
- SPACA9 (sperm acrosome associated 9)
- MPC2 (mitochondrial pyruvate carrier 2)
- DTNA (dystrobrevin alpha)
- BEX4 (brain expressed X-linked 4)
- FNBP1 (formin binding protein 1)
- ACAN (aggrecan)
- HRC (histidine rich calcium binding protein)
- AKAP8L (A-kinase anchoring protein 8 like)
- CCDC6 (coiled-coil domain containing 6)
- AKAP9 (A-kinase anchoring protein 9)
- AQP1 (aquaporin 1 (Colton blood group))
- KLHL21 (kelch like family member 21)
- AASS (aminoadipate-semialdehyde synthase)
- TBC1D1 (TBC1 domain family member 1)
- KCNK15 (potassium two pore domain channel subfamily K member 15)
- CEP57 (centrosomal protein 57)
- CSN1S1 (casein alpha s1)
- CCL25 (C-C motif chemokine ligand 25)
- PPIL2 (peptidylprolyl isomerase like 2)
- PHGDH (phosphoglycerate dehydrogenase)
- NREP (neuronal regeneration related protein)
- HSPH1 (heat shock protein family H (Hsp110) member 1)
- STIMATE (STIM activating enhancer)
- ELF5 (E74 like ETS transcription factor 5)
- LDB3 (LIM domain binding 3)
- HNRNPH2 (heterogeneous nuclear ribonucleoprotein H2)
- FN1 (fibronectin 1)
- CA14 (carbonic anhydrase 14)
- TAF4 (TATA-box binding protein associated factor 4)
- TCERG1 (transcription elongation regulator 1)
- PKP3 (plakophilin 3)
- CCND2 (cyclin D2)
- PTK2B (protein tyrosine kinase 2 beta)
- IGHM (immunoglobulin heavy constant mu)
- JUN (Jun proto-oncogene, AP-1 transcription factor subunit)
- NTRK2 (neurotrophic receptor tyrosine kinase 2)
- CDV3 (CDV3 homolog)
- SIRT3 (sirtuin 3)
- HAVCR1 (hepatitis A virus cellular receptor 1)
- CD44 (CD44 molecule (IN blood group))
- TLCD3A (TLC domain containing 3A)
- SQOR (sulfide quinone oxidoreductase)
- CYLD (CYLD lysine 63 deubiquitinase)
- ACAP1 (ArfGAP with coiled-coil, ankyrin repeat and PH domains 1)
- DICER1 (dicer 1, ribonuclease III)
- ACTG1 (actin gamma 1)
- HSPB1 (heat shock protein family B (small) member 1)
- AP2S1 (adaptor related protein complex 2 subunit sigma 1)
- CLEC16A (C-type lectin domain containing 16A)
- COPS7A (COP9 signalosome subunit 7A)
- CDK4 (cyclin dependent kinase 4)
- NUSAP1 (nucleolar and spindle associated protein 1)
- ZC3H7B (zinc finger CCCH-type containing 7B)
- HSP90B1 (heat shock protein 90 beta family member 1)
- ECHDC1 (ethylmalonyl-CoA decarboxylase 1)
- HOMER2 (homer scaffold protein 2)
- CHD8 (chromodomain helicase DNA binding protein 8)
- ARID1A (AT-rich interaction domain 1A)
- CEP104 (centrosomal protein 104)
- IKBKB (inhibitor of nuclear factor kappa B kinase subunit beta)
- UBQLN2 (ubiquilin 2)
- SLC5A6 (solute carrier family 5 member 6)
- CAPN10 (calpain 10)
- ZNF586 (zinc finger protein 586)
- APBB2 (amyloid beta precursor protein binding family B member 2)
- MELK (maternal embryonic leucine zipper kinase)
- BSPRY (B-box and SPRY domain containing)
- SOX11 (SRY-box transcription factor 11)
- EI24 (EI24 autophagy associated transmembrane protein)

Down-regulated or lower (74):
- ADAMTS7 (ADAM metallopeptidase with thrombospondin type 1 motif 7)
- CLINT1 (clathrin interactor 1)
- CPNE6 (copine 6)
- TARBP1 (tRNA guanosine 2 -O-methyltransferase TARBP1)
- DKC1 (dyskerin pseudouridine synthase 1)
- IGSF3 (immunoglobulin superfamily member 3)
- CEACAM7 (CEA cell adhesion molecule 7)
- ANKRD12 (ankyrin repeat domain 12)
- ALDH3B1 (aldehyde dehydrogenase 3 family member B1)
- TMEM230 (transmembrane protein 230)
- IFT122 (intraflagellar transport 122)
- PRKCI (protein kinase C iota)
- ALG6 (ALG6 alpha-1,3-glucosyltransferase)
- BLNK (B cell linker)
- HEPH (hephaestin)
- CHN2 (chimerin 2)
- CASKIN2 (CASK interacting protein 2)
- KEAP1 (kelch like ECH associated protein 1)
- NRXN2 (neurexin 2)
- CD44 (CD44 molecule (IN blood group))
- ADCK2 (aarF domain containing kinase 2)
- KRIT1 (KRIT1 ankyrin repeat containing)
- JMJD7 (jumonji domain containing 7)
- COPB2 (coat protein complex I subunit beta 2)
- CARD10 (caspase recruitment domain family member 10)
- MSH6 (mutS homolog 6)
- CD47 (CD47 molecule)
- DCAF11 (DDB1 and CUL4 associated factor 11)
- IFT74 (intraflagellar transport 74)
- CIB2 (calcium and integrin binding family member 2)
- ELK4 (ETS transcription factor ELK4)
- KIR3DL1 (killer cell immunoglobulin like receptor, three Ig domains and long cytoplasmic tail 1)
- ADAM28 (ADAM metallopeptidase domain 28)
- ASGR2 (asialoglycoprotein receptor 2)
- EHD1 (EH domain containing 1)
- EPB41L4B (erythrocyte membrane protein band 4.1 like 4B)
- DSP (desmoplakin)
- APOOL (apolipoprotein O like)
- UFM1 (ubiquitin fold modifier 1)
- TRAM2 (translocation associated membrane protein 2)
- CLEC4E (C-type lectin domain family 4 member E)
- FOS (Fos proto-oncogene, AP-1 transcription factor subunit)
- AKAP13 (A-kinase anchoring protein 13)
- CLN3 (CLN3 lysosomal/endosomal transmembrane protein, battenin)
- FEZ2 (fasciculation and elongation protein zeta 2)
- ATP2A3 (ATPase sarcoplasmic/endoplasmic reticulum Ca2+ transporting 3)
- AKTIP (AKT interacting protein)
- APRT (adenine phosphoribosyltransferase)
- DKK3 (dickkopf Wnt signaling pathway inhibitor 3)
- GAR1 (GAR1 ribonucleoprotein)
- BMAL1 (basic helix-loop-helix ARNT like 1)
- FMO2 (flavin containing dimethylaniline monoxygenase 2)
- CENPN (centromere protein N)
- USP14 (ubiquitin specific peptidase 14)
- DMC1 (DNA meiotic recombinase 1)
- GZMK (granzyme K)
- CD81 (CD81 molecule)
- MFNG (MFNG O-fucosylpeptide 3-beta-N-acetylglucosaminyltransferase)
- EP300 (EP300 lysine acetyltransferase)
- SKP1 (S-phase kinase associated protein 1)
- SNX11 (sorting nexin 11)
- CALD1 (caldesmon 1)
- HINT1 (histidine triad nucleotide binding protein 1)
- COX7B (cytochrome c oxidase subunit 7B)
- APOC4 (apolipoprotein C4)
- GNG12 (G protein subunit gamma 12)
- NOSIP (nitric oxide synthase interacting protein)
- ALDH18A1 (aldehyde dehydrogenase 18 family member A1)
- CTAG2 (cancer/testis antigen 2)
- SNHG20 (small nucleolar RNA host gene 20)
- DDX3X (DEAD-box helicase 3 X-linked)
- COX7A2 (cytochrome c oxidase subunit 7A2)
- CNOT4 (CCR4-NOT transcription complex subunit 4)
- PYY (peptide YY)
